# GSE153836 11 V 9 FLUOXETINE MOUSE (part 1 of 2)

Organism: Mus musculus
Source: Enrichr library RummaGEO DrugPerturbations 2025
Set type: genes differentially expressed after treatment with a drug or compound
Resource: https://rummageo.com/

Up-regulated or higher (1730):
Dync2i2, Tmem229b, Nr2f1, Slc15a2, Bcl9l, Sh2d5, Agtpbp1, Hacd3, Grk3, Ndrg3, Pfkp, Brinp1, Prex1, Gprasp2, Reln, Adamts5, Trim3, Vstm2l, Ralgps1, Ncald, Cds2, Cadps2, Tnik, Kbtbd7, Snap91,
Peli3, Camk2g, Nkx2-2, Rundc3b, Dnm1, Rab39b, Tspyl1, Chrd, Ank1, Ephb1, Mapre3, Gabrg2, Tmeff2, Sema6c, Btbd9, Stom, Cpeb4, Dhrs13, Ankib1, Atp2c1, Eid1, Mycbp2, Scn2a, Nav3, Fchsd2,
Vps9d1, Myo5a, Syndig1l, Cic, Dmxl2, Tmem176b, Slc32a1, Itsn1, Castor2, Selenow, Phactr1, Macrod2, Zfp827, Rab33a, Scarb2, Ptprt, Fam227a, Rab9b, Gucy1a1, Pde4b, Adgrb3, Dnajb5, Ntng1, Myo6, Fam110b,
Them4, Lrrn1, Ttc3, Gabrg1, Retreg2, Ppp2r2b, Unc79, Cacnb4, Tmsb10, Ppp1r1a, Ephb2, Ccdc28b, Dmd, Znrf1, Cplx2, Ache, Cgref1, Rnf130, Pclo, Sdk1, Edil3, Wnk2, Magee1, Dhx57, Ttl,
Atp13a2, Lsm11, Dpf1, Zscan2, Gnl3l, Pde10a, Pja2, Zfp354c, Pde1b, Mindy2, Adgra1, Grid2, Gpm6b, Gsg1l, C2cd2l, Shisal1, Astn2, Paqr4, Evi5l, Aff3, Slitrk5, Paxx, Tmem63c, Clstn3, Sv2c,
Pcdh9, Gad2, Map2, Rtn1, Kcnh7, Garnl3, Bcl7c, Cplane1, Rnf152, Asic2, Tram1l1, Fam131a, Nol4, Aatk, Dner, Mtmr7, Nav1, Scg5, Apba1, Rell2, Bend6, Gpr22, Atp6ap1, Kcnb1, Lrp1,
Tmem132a, Sh3gl2, Nwd2, Sorl1, Fndc10, Adhfe1, Pygo1, Pea15a, Elavl2, Paqr8, Ptpre, Pafah1b1, Jakmip1, Sema4f, Celsr3, Smpd3, Calm1, Ap3m2, Lmo3, Snph, Srrm3, Hcn4, Ppp3r1, Erc2, Tcf25,
Lrrc49, B3gat1, Gpr155, Tspan13, Hectd4, Epm2aip1, Slc1a1, Matcap1, Pld1, Dip2a, Phc1, Eeig2, Abca2, Slc6a1, Gabbr2, Map4k2, Mapre2, Sptbn1, Asxl3, Gipr, Gria3, Sirt2, Wdr7, Aktip, Usp20,
Trim44, Enpp5, Zc2hc1a, Slc35e4, Rxrg, Maco1, Lrrc4b, Olfm2, Ephb6, Plekha6, Fam131c, Grhl3, Wdr47, Mllt11, Mtmr3, Tbc1d24, B4galnt1, Agap1, Arhgef26, Rap2a, Epha7, Cacna1a, Hpca, Tusc3, Abcd3, Ocrl,
Esrrb, Cdh13, Ankrd44, Klhl29, Frmpd3, Iglon5, Kcnk3, Camsap2, Cacna1g, Sv2b, Pgrmc1, Dctn1, Man2a2, Arfgef3, Plxnc1, Tub, Prkar1b, Klhl7, Dok5, Brd3os, Carmil2, Gucy1b1, Atp6v0d1, Fam171a2, Slc25a44,
Alg2, Xkr7, Rabac1, Phlpp1, Anks3, Slc6a15, B3galt1, Galnt16, Amz2, Nsg2, Gabra1, Lratd1, Tnc, Cux2, Asphd2, Apcdd1, Lrrc4, Tecr, Tiam2, Tspoap1, Napb, Nol4l, Nfasc, Actl6b, Creg2,
Lonrf2, Epn2, Gba2, Tmem170b, Kalrn, Ric8b, Slc4a8, Cpe, Rtl5, Thra, Clcn3, Tcaf1, Ptprd, Npdc1, Cadm4, Mboat2, Slc1a4, Atp2b4, Tcp11l1, Slc25a18, Kcnk2, Rcan2, Tspan7, Eef2k, Pygb,
Slc27a1, Fbxo44, Dok6, Cdh8, Cxadr, Agpat3, Camk1, Rcan1, Klhl1, Slc12a6, Sox10, Pdxp, Plcl1, Rims4, Prkacb, Vcam1, Zfp385b, St8sia4, Pdzd4, Dnm3, Jak2, Caskin1, Fam8a1, Jakmip2, Ndn,
Pkia, Pogk, Btrc, Cdh22, Rnft2, Cyp26b1, Os9, Tmem145, Mgst1, Pnkd, Dchs1, Rgs7bp, C1qtnf4, Epb41l1, Nbl1, Cep170, Myrf, Cbx4, Map4, Saraf, Zmiz1, Tmem127, Dop1b, Syndig1, Grik5, Tacr1,
Cacna2d2, Dtna, Caly, Ttyh3, Zbtb8b, Ssh2, CNTNAP5, Myo18a, Ppp6r2, Npc1, Plppr1, Syt3, Slc6a11, Fyn, Enox1, Dpp10, Creld1, Pcnx2, Syt4, Srsf12, Atp9a, Mtmr1, Srgap1, Nbdy, Abcc5,
Mfsd11, Dgki, Lyrm9, Rbfox2, Prmt2, Prkcb, Mcf2l, Tubb3, Socs2, Tmem132b, Gfod2, Agap2, Mmp15, Lrrtm2, Smox, Sfxn5, Mmp16, Nudt3, Tbc1d4, Ptpra, Ablim2, P4ha3, Btbd2, Kif3c, Cacng2,
H2ac25, Prrt3, Hdac6, Sgcb, Dact1, Rps6ka5, Rapgef3, Arl8a, Cyld, Mxd4, Rfng, Lxn, Slc9a9, Bcas1, Nrp2, Npas3, Alcam, Hsbp1, Maml2, Cplx1, Astn1, Smim13, Adra1b, Mbp, Septin3,
Rnf157, Syt11, Prepl, Slc4a3, Dlgap3, Scamp1, Zbtb20, Rab2a, Fez1, Dync1i2, Sobp, Cfap100, Celf2, Tdrd7, Erc1, Rab30, Fam219a, Syn2, Fzd1, Lhfpl3, Tmem240, Farp1, Map3k9, Arhgap32, Slc2a13,
Camk2n2, Cdh6, Ip6k1, Shank2, Fat3, Spag6, Nacad, Smarcd3, Ntm, Dmwd, Masp1, Vwa5b2, Pcsk1n, Efnb3, Pou3f1, Spock2, Megf9, Nlgn2, Aldh1l2, Chst11, Epha10, Cpne5, Nell1, Ankrd46, Prob1,
Bsn, Sez6, Slitrk3, Rims3, B4gat1, Crtc1, Sv2a, Trim32, Chl1, Slc7a4, Traf3, Rnf180, Lysmd1, Mapk8ip1, Elmo1, Trim62, Enpp2, Ttyh2, Maf, Sybu, Elavl3, Gnai1, Gng7, Inpp5j, Ankmy2,
Grin1, St8sia2, Shisa7, Cspg4, Jazf1, Sez6l, Rbl2, Med12l, Sanbr, Hgs, Cx3cl1, Tspyl4, Stxbp1, Fam234b, Gpm6a, Chd9, Clip2, Atp1b2, Rnf208, Smim14, Stmn1, Ccdc136, Urgcp, Ahdc1, Atp2b2,
Tmem9b, Ptpn5, Mapk8ip2, Plp1, Fryl, Lingo1, Nptxr, Crat, Slc45a1, Sgip1, Ralyl, Hecw1, Anapc2, Gnao1, Arl10, Pink1, Ppm1e, Tet2, Bach2, Cttnbp2, Osbpl5, Celf4, Serpine2, Klhl5, Araf,
Plxna4, Irs1, Lrfn1, Ggt7, Fam20c, Gad1, Adgrg1, Rusc1, St3gal2, Paqr7, Syt1, Dpp6, Robo2, Ttc9b, Tanc2, Dbndd2, Pigt, Gprasp1, Lrrc75b, Gabbr1, Zcchc18, Gpr27, Pak6, Cib2, Zdhhc9,
Perm1, Cdk5r1, Rtn3, Fbxw5, Ywhag, Epc1, Pip4k2b, Sema7a, Amfr, Dock10, Ndrg2, Rgs20, Dzank1, Tmem44, Cacnb2, Tbkbp1, Cacng7, Grik1, Fbxo31, Scn3a, Scn3b, Sh3kbp1, Slc29a4, Slc25a27, Socs7,
Diras1, Nckap5, Vash1, Atxn1, Chst1, Sparcl1, Tmem74b, Snap25, Nat8l, Hexim2, Sgsm2, Gria4, Ncan, Mvb12b, Camk2a, Kcnn3, Dlk2, Golga7b, Fam168a, Siah3, Pgap1, Abtb2, Sncaip, Spry2, Map7d2,
Ttll11, Zfyve27, Pcp4, Samd10, Tmem132d, Clip3, Cacna1b, Cd47, Necap1, Ncam2, Gprasp3, Rogdi, Gprin2, Shank1, Ttc17, Tshz2, Cnksr3, Zhx3, Ccdc85a, Myt1l, Fam131b, Tmem181a, Map1b, Fbxo7, Zfp316,
Slc12a5, Rab3a, pc, Kifc2, ZNF558, Coro2b, Mecp2, Sox4, Erbb4, Igdcc4, Zmat4, Dmtn, Bicdl1, Taok3, Nwd1, Mapk10, Mapkbp1, Dgke, Armcx6, Usp32, Htr7, Ube2ql1, Maneal, Micall1, Cfap46,
Tmem8b, Prickle2, Pld3, Camkk1, Smim45, Hcn1, Eid2b, Stmn3, Inha, Gpr161, Pgap4, Slitrk1, Add2, Kif1a, Adgrb1, Unc5d, Fgfr1, Amph, Dbndd1, Cacna1i, Rab11fip2, Pi4ka, Mfhas1, Ypel3, Aak1,
Psd2, Kcnn2, Trp53inp2, Kcna2, Pcdh7, Nipa1, Tceal5, Ppp1r3d, Mgat5b, Speg, Nfia, Neo1, Bcr, Rcan3, Gab2, Osbpl8, Syt5, Cuedc1, Gpd1l, Elmod1, Crlf1, Cd200, Iqsec3, Mapk8ip3, Lrrn2,
Dnajc18, Scaper, Kcnma1, Sema4a, Vat1l, Mpc1, Exoc7, Ube2h, Acap3, Gpr137, Tmem59l, Ankra2, Nrxn1, Ap2m1, ZNF324, Samd5, Dipk1b, Rab10, Nacc2, Mpv17l, Trim2, Kcnk10, Smarcc2, Lzts3, Lrfn4,
Ccdc184, Sema6b, Sugp2, Dnaaf9, Maged1, Mast3, Sult4a1, Nrcam, Kif1b, Dennd5a, Stau2, Arnt2, Tulp4, Blacat1, Map3k13, Lrrc9, Tnr, Disp2, Nlgn1, Camkk2, Cbln1, Mib2, Rab12, Kcna6, Igsf9b,
Lancl3, Unc13a, Zfp46, Map1lc3a, Glrb, Zfhx2, Pcdh1, Nrsn1, Sema4g, Rnf19b, Ephx1, Lrrc4c, Dlg4, Mafb, Chd3, Nipal3, Prpf40b, Vps13d, Insyn2b, Rgma, Cend1, Shank3, Limch1, Ybx2, Dpysl3,
Aplp1, Gpsm1, Mmd2, Faim2, Alg10, Wdr13, Cyfip2, Grina, Ttyh1, Pnma8a, Kidins220, Tmem179, Klf12, Tmod2, Cnrip1, Fsd1, B4galt2, Nalcn, Cbx6, Inpp5f, Armcx3, Sptan1, Ptprs, Gfra2, Fmnl1,
Sp9, Phactr3, Plppr5, Fxyd6, Pbx3, Zscan18, Rnf150, Fmnl2, Strn4, Eef1a2, Sestd1, Prr18, Gdap1l1, Ppp2r3a, Kif3a, Ttll1, Purg, Itm2b, Gng2, Kcna4, Clstn1, Ids, Xkr4, Slit3, Ikzf4,
Has3, Cntn3, Dcaf7, Gal3st1, Ppp2r5b, Tspyl5, Acvr1b, Fbxl2, Mlc1, Stx7, Dnal1, SERF1B, Asic1, Cacng4, Foxo6, Dnmt3a, Cbfa2t3, Marchf9, Prkar2a, Ttll7, Csrnp3, Lhfpl4, Nfix, Zfp318, Hs3st4,
Slc25a42, Cacna2d1, Sirpa, Pde9a, Prkx, Dab2ip, Kifc3, Dchs2, Mt3, Dnajc6, Grik2, Rnf32, Nt5dc3, Slc4a10, Strip1, Zfp287, Cntnap1, Reep5, Scg3, Bcan, Grid1, Ckb, Asphd1, Psd3, Chd5,
Kcnd3, Pcdhgc3, Slc66a2, Nxph1, Serpini1, Bex2, Pianp, Trp53bp1, Mllt3, Rusc2, Ddx25, Kcnq2, Plch2, Samd8, Klhl3, Micu3, Orai2, Glrx2, Tmem130, Dclk1, Jph4, Cspg5, Ppp1r26, Galnt17, Atp6v0b,
Pcdhgb1, Cbarp, Ksr2, Cask, Pcdh10, Mtch1, Ppp1r9b, Minar1, Garem2, Spock3, Bcl11b, Nfib, Ppfia4, Elovl4, Ttc28, Wsb2, Adcyap1r1, Pgf, Timp4, Rab3b, Trib2, Smad1, Pitpnm2, Gmpr, Irf2bpl,
Pcdha3, Pak3, Dclk2, Pnma8b, Mid2, Elfn2, Herc2, Serinc1, Sema5a, Sgsm3, Rasl10b, Hap1, Scrg1, Acsl6, Ankrd13d, Tuba1a, Fbxo41, Gmip, Sorcs2, Adgrb2, Zcchc12, Vps26b, Mapk9, Mast1, Nap1l3,
Syn1, Camk2b, Bmerb1, Plcxd2, Cpeb3, Osbpl6, Camk2d, Cacna1h, Tmem35a, Kif26b, Stradb, Hid1, Atxn7l3, Sh2d3c, Fcho1, Rapgef5, Tmem200a, Arsb, Tmem132e, Nrxn3, Fjx1, Kcnip1, Snrk, Zbtb4, Pak1ip1,
Enc1, Mb21d2, Phf24, Tom1l2, Plppr3, Sox8, Lsamp, Pcdhgc4, Arhgap33, Prnp, Celf6, Zfr2, Rbfox1, Rapgefl1, Kif21b, Slc6a17, Dagla, Gper1, Tia1, Slc25a12, Sh3glb1, Ppp1r14c, Gng3, Zfp641, Atxn2,
Mtcl2, Pdp1, Septin5, Rubcn, Atp6v1g2, Kif5c, Heatr5b, Ncs1, Dpysl2, Kifap3, Neurl1b, Sox6, Ptpro, Slc39a3, Marchf8, Klhdc10, Pitpnm3, Amer3, Wasf1, Spon1, Grin2d, Eps15, Rundc3a, Tesk1, Selenop,
Aldh1l1, Ncam1, Etv1, Kctd13, Tmem65, Ntrk2, Tmem278, Mgat4c, Pfkm, Rai2, S1pr1, Gnaz, Cltb, Sorcs3, Sec11c, Zmynd11, Nrg3, Pfn2, Gabarapl1, Slc30a10, Olfm1, Hopx, Gpr85, Tle2, Dusp15,
Stmn2, Senp7, Omg, Arhgef40, Tbc1d9, Abr, Rufy3, Ctnna2, Itfg1, Hivep2, Prelp, Zgpat, Mdga2, Slc8a1, Pcdh17, Tmem150c, Efr3b, Ca10, Fabp7, Plxdc2, Capn5, Herc1, Cacng8, Mro, Gpam,
Txndc16, Lrp8, Plppr2, Mfn2, Nicn1, Slc6a9, Mboat7, Nrbp2, Cerk, Fam171b, Irgq, Abhd4, Dtx1, Dop1a, Kif5a, Tubb2a, KIAA0408, Dipk1a, Runx1t1, Ptms, B3galnt1, Ripor2, Ttpal, Madd, Trim46,
Tsc1, Zfp821, Pag1, Pik3ca, Entrep2, Rhbdd2, St6galnac5, Ankrd24, Zcchc24, Pnoc, Smpdl3a, Vps4a, Daam1, Akap6, Cacnb3, Tppp, Cbln2, Tubb4a, Ina, Tmem121b, Trhde, Cbs, Anks1b, Pcsk2, Agl,
Pld2, Cdc42ep2, Tro, Pxk, Syp, Ppfia3, Rnf182, Reep2, Syngr3, Ago4, Etnk1, D130043K22Rik, Sorcs1, Nlgn3, Mgat3, Cyth1, Klf15, Atat1, Stx12, Syt16, Spats2l, Adcy2, Ophn1, Map1lc3b, Snca,
Svop, Scrn1, Myrip, Cnp, Lrrn3, Tenm2, Vstm2a, Ptprz1, Nyap1, Snx13, Slc25a23, Fbxo25, Dcx, Insyn2a, Cd99l2, Fbll1, Epha5, Ss18l1, Akap8l, Nap1l2, Eepd1, Slc16a2, Dvl1, Stmn4, Slc35f4,
Atcay, Kif3b, Arhgap35, Fnbp1l, Pcyt1b, Ly6h, Dock4, Ajm1, Map3k10, Fchsd1, Nr4a2, Mtcl3, Smarca1, Sh3bp5, Ptprj, Inpp1, Srcin1, Ccser2, Slc44a5, Uchl1, Adcy9, Podxl2, Clasp2, Myo9a, Pid1,
Phyhipl, Rab6a, Plpp3, Gnaq, Usp29, Nim1k, Pkd1, Zfp711, Dpf3, Kcnq3, Jph3, Mblac2, Atrn, Fry, Adam23, Pitpnm1, Lrtm2, Meis2, Dusp8, Pitpnc1, Nanos1, Cacnb1, Ppp1r12b, Spag9, Trappc10,
Arhgef4, Camk1g, Cadps, Kansl1l, Calm3, Bin1, Gphn, Cxxc5, Csdc2, Prkar2b, Ahi1, Zfp319, Rnf187, Rhobtb2, Gng12, Chst2, Snap47, Sorbs2, Bscl2, Arhgap26, Mmp24, Glud1, D630045J12Rik, Trappc2, Fads2,
Gfod1, Il1rapl1, Spire2, Klf7, Tmem151b, Slc38a3, Cadm3, Pacsin1, Ank3, Shisa6, Tars3, Inpp4a, Mmaa, Stk32b, Arhgef9, Kcnk9, Dnajc5, Ppm1l, Samd14, Zyg11b, Mgat5, Eri3, Acox1, Zfp512b, Nr2c2,
Ank2, Gpr176, Sardh, Nfic, Pde4d, Apbb2, Slc9d1, Ppp1r16b, Ccdc30, Ip6k2, Pou6f1, Clip4, Marchf6, Smap2, Rnf14, Abhd8, Atp1a3, Cnih2, Cmip, Sod2, 6430548M08Rik, Tbc1d12, Add1, Osbpl2, Rabgap1l,
Pde4a, Pja1, Ndrg4, Ednrb, Ptprn, Lrch2, Nrxn2, Polb, Bcl2, Fxyd7, Spns1, Arel1, Cdo1, Aplp2, Reep1, Kcnh4, Dcaf5, Atp6v0e2, Cdh9, Slc1a3, Col9a3, Camk1d, Chst3, Kcnmb4, Lypd1,
Cacna1e, Eno2, Secisbp2l, Zfp786, Arg2, Enho, Tlcd3b, Slc9a6, Ppp3ca, Prkca, Csmd2, Plxna3, Trio, Scamp5, Clmp, Tnrc18, Ulk1, Vps37d, Mtus2, Ulk2, Rimklb, Rbms3, Wdr44, Sh3rf3, Tmcc2,
Kcnb2, Syt7, Zfp57, Gap43, Pnpla8, Lrrc3, Zmiz2, Pnck, Dnajb2, Magi2, Celf5, Nat14, Zdhhc2, Aff2, Cpt1a, Cdh4, Syngap1, Tmem63b, Sbk1, Vamp2, Ncoa1, Ntrk3, Rftn2, Ltbp3, Tunar,
Slc8a2, Marchf11, Eml6, Serp2, Crhr1, Aph1b, Cntnap4, Evl, Pcdhac2, Ssbp4, Dbn1, S100a4, Sez6l2, Fbxl17, Sphkap, Snrpn, Mtss1, Col16a1, Sema3a, Snx32, Tshz3, Sorbs1, Rgs2, Map6, Dip2c,
Fam124a, Rab3c, Atg9a, Adgrl1, Chn2, Xpr1, Nsmf, Rnf24, Rimbp2, Kcnj16, Dynlrb1, Arhgap23, Rab31, Usp35, Zkscan2, Nalf1, L1cam, Il18, Plce1, Plpp7, Tmtc2, Opcml, Tle5, Tnrc6c, Il1rap,
Mgat4b, Spast, Fam117b, Rac3, Vstm2b, Slc25a22, Zdhhc1, Ehbp1, Mpp2, Fnbp1, Kirrel3, Gpr162, Nsg1, Clvs1, Gpt2, Macf1, Afap1, Prkar1a, Tmem38a, Gal3st3, Maged2, Synrg, Sdc3, Scn2b, Rnf112,
Fgf12, Pgm2l1, Gria2, Lrsam1, Arrb1, Dscaml1, Syn3, Asrgl1, Ppp2r2c, Stx1b, Htr2c, Lrfn3, Ttbk2, Fgf11, Tafa5, Ube2e2, Psd, Gnal, Cdh10, Basp1, Abcg4, Cers1, Ccser1, Ctif, Nedd4l,
Sgk1, Acss1, Ankrd12, Slc22a17, Gpr173, Bicral, Sfxn3, Gprin1, Fam13c, Abat, Sh3glb2, Pak5, Rasa3, Zmym3, Trappc9, Foxj2, Fam161b, Vxn, Cdk17, Susd4, Daam2, Rtl6, Stk32c, Ncor2, Apbb1,
Chga, Syngr1, Rsrp1, Grip2, Gdi1, Insyn1, Phf1, Slc36a4, Brsk1, Cntn1, Adgrl3, Prrc2b, Plekhb1, Fgf14, Cacna1c, Bcl11a, Sptbn4, Rnf227, Bace1, Ctxn2, Zer1, Mturn, Nbea, Cdh11, Galnt9,
Rimkla, Arhgdig, Sarm1, Gabrb3, Srr, D5Ertd579e, Rbfox3, Tcp11l2, Tmx4, Atp8a2, Rev3l, Slc48a1, Marchf4, Ryr3, Grik4, Rab6b, Csrnp2, Adap1, Hoxb3, Sh3gl3, Ca11, Apc, Plxnb2, Htr1b, Magel2,
Pnma8c, Vps28, Slc7a14, Hsdl2, Tcea2, Esrrg, KIAA1549L, Mark1, Nrep, Rmnd5b, Plcb4, Zdhhc17, Vash2, Ctxn1, Arhgef11, Pllp, Fgf13, Lingo2, Ccdc149, Gpr137c, Pnma2, Ankrd34a, Cdk19, Cntnap2, Mn1,
Prkcq, Nova2, Phldb1, Atp8a1, Abca5, Chrnb2, Lmtk3, Ackr1, Clstn2, Mast4, Zfp329, Paqr3, Adcy5, Mtss2, Adra2a, Oprl1, Tenm3, Camta1, Id4, Faap100, Kcnc1, Ptprm, Trim67, Synj1, Aldoc,
Stoml1, Gde1, Zbtb47, Ppp1r13b, Gabrb2, Rgs17, Mff, ZNF23, Atosa, Usp13, Ugt8a, Klhl8, Neto2, Lrp1b, Clcn4, Ndfip1, Dok4, Vezt, Cybrd1, Fam217b, Prrt1, Nnat, Kctd7, Slc49a4, Gdap1,
Klc1, Kndc1, Adam22, Stx1a, Ppfia2, Dynll2, Ntng2, Zfpm2, Trim9, Sema6a, Dscam, Ap3b2, Nupr1, Arhgap44, Pabpc1l2b, Sox12, Nap1l5, Matk, Mapt, Nmnat2, Dzip1, Terf2ip, Atl1, Hdgfl3, Ptpdc1,
Rps6kl1, ZNF282, Tmem198, Cnih3, Arl6ip5, Tril, Crmp1, Syt6, Khdrbs2, Arhgap39, Rbm5, Iqsec2, Srpk2, Arhgap20, Fbxl16, Chst10, Dipk2a, Gask1a, Camta2, Pdzrn4, Mras, Cd1d1, Ccdc106, Rit2, Hk1,
Tnk2, Mfsd6, Atp6ap2, Gng4, Fn3k, App, Sertm1, Tmem178b, Parp6, Mab21l2, Negr1, Gas6, Rgs9, Trafd1, Map3k12, Cnst, Hdac11, Zfp704, Clec16a, Amer2, Aqp4, Gdpd2, Parp8, Plat, Klc2

Study: GSE153836
